NCOA3
Homo sapiens, CM4AI KOLF21J CRISPRi Gene Perturbation Atlas, Harmonizome

Up-regulated genes (275):
MYH3, NTRK1, PADI1, ALDH3B1, HORMAD1, UNC13C, SRGN, DBH, CNTN1, FOXC1, EOGT, TMPRSS4, L3MBTL3, LHFPL7, FBXO47, AZU1, CD300LF, SCN2B, FYB1, KATNAL1, FRK, LY6G6C, SYT13, DIRAS3, TMC2,
CARS1, THBD, S100B, GPAT2, PPP2CA, KLHL6, LNP1, NDRG2, C19orf67, SP6, TMPRSS11A, BBOF1, C7orf57, P3H4, CD8B2, RNF227, ERLN, ARID5A, ZNF418, NFYA, IL2RG, EPHA10, CLEC4D, TACR1, GDNF,
TACR2, TBC1D2, SPATC1, FAM222B, LRP4, XK, SLC22A6, HDDC2, GALNT5, PCDHA2, IGFN1, OR56B4, C10orf105, GPR21, GREM2, ACER1, SLC22A9, TEX12, UMODL1, CEP70, MOS, GJC1, REXO1, ITIH2, C2orf66,
LIMS4, HNRNPUL2, PFN4, PLA2G5, SPATA6L, PPP1R14C, RUMY3, RNF183, RANBP3L, CBX6, MLANA, GBA2, THAP6, DRD3, TMEM31, NUTM2F, PNLDC1, CSAG2, TBC1D28, UTS2, CNGB1, PITX3, UPB1, GABRD, SH2D1B,
SHE, IER5, DNAAF6, PRDM1, IRF4, UNC93A, NLGN2, ENTPD8, PLA2G12B, TMEM255A, WFDC10A, CSF2RA, SH3D19, ZC2HC1B, P2RY8, TMIGD1, RNASE6, LOC124903317, TGM6, ITPKA, EIF2AK4, OR11A1, SKIL, FGF7, SLC13A2,
CD300LG, FCER1G, BPIFC, SLC7A6, RGPD3, SEC24D, CLDN34, SMARCC1, SCRT2, UTS2B, BTLA, KLHL33, ABCA4, KLHL31, UBA7, MUC5B, CBLIF, SLC26A9, UCP1, SYT15, WEE2, CERKL, ANKRD63, NAF1, SH3BP1,
ADGRE3, CPB1, ZNF750, SLX1B, TMEM120A, TMEM225B, PRR29, CA5A, MKRN2OS, CCER2, C11orf42, PRDM12, EPPIN, STAP1, C12orf43, KLHL30, PRICKLE4, TTC9B, FBXO21, PLAAT2, C2CD4B, RSPO1, PNMA5, UBXN10, SCNN1D,
GSC2, CDCP2, TCF25, CARD6, TAF1L, SLC2A5, SIX2, OAS3, OR9A4, ARSF, GDF9, TRIM7, FAM221B, ST6GALNAC1, KCTD21, LY6L, TEX13B, CEACAM8, SLC6A1, OR52P1, CNTF, COL24A1, P2RX3, DNAJC5B, CARD9,
LOC124902694, CETP, NPAS4, CFAP276, ACKR2, EGLN3, EOMES, AIPL1, NKX2-5, CYP8B1, RAD54L, GNRHR, CPN2, OR51L1, CFAP52, NDUFB6, TMEM120B, ACSM4, EXOC1L, GRAP2, SMIM45, DSG1, PIM1, GRINA, F10,
SLC18B1, RASSF10, CHML, PRSS21, SPAG8, BTK, RESP18, CYSLTR1, TNIP3, SRF, WNT2, SPMAP2L, ACE2, AQP1, OR1M1, MRPL47, BTBD18, PON1, SASS6, ADRA2A, TCEA3, ZRANB3, TENT5D, TMPRSS15, SNX6,
OTP, OR13A1, PPP1R27, MFAP4, KLHL1, AFF4, KL, NRIP2, ASCL2, BTC, LGALS2, ZNF157, TXLNB, BEST3, COL14A1, APLP1, F2RL1, PCDHGA7, SATB1, CD14, ERMN, ACKR3, KLF1, RAB31, EPOP
